CPC014 VCAP 6H-f8927-10.0
Homo sapiens, Enrichr library LINCS L1000 Chem Pert

Set type: genes differentially expressed after treatment with a drug or compound
Resource: https://clue.io/

Up-regulated or higher (12):
- ALDH7A1 (aldehyde dehydrogenase 7 family member A1)
- ATP6V0C (ATPase H+ transporting V0 subunit c)
- CASP6 (caspase 6)
- CDC45 (cell division cycle 45)
- DENR (density regulated re-initiation and release factor)
- GAR1 (GAR1 ribonucleoprotein)
- HEMK1 (HemK methyltransferase 1, mitochondrial release factors N(5)-glutamine)
- HLA-DQB1 (major histocompatibility complex, class II, DQ beta 1)
- NOTCH1 (notch receptor 1)
- SMARCA4 (SWI/SNF related BAF chromatin remodeling complex subunit ATPase 4)
- ZNF821 (zinc finger protein 821)
- ZNF83 (zinc finger protein 83)

Down-regulated or lower (29):
- ADGRE3 (adhesion G protein-coupled receptor E3)
- ATP2C1 (ATPase secretory pathway Ca2+ transporting 1)
- BAG3 (BAG cochaperone 3)
- BNIP3 (BCL2 interacting protein 3)
- CRTAP (cartilage associated protein)
- CTNNA1 (catenin alpha 1)
- CXXC1 (CXXC finger protein 1)
- IGFBP1 (insulin like growth factor binding protein 1)
- NQO2 (N-ribosyldihydronicotinamide:quinone dehydrogenase 2)
- NUP88 (nucleoporin 88)
- PLSCR2 (phospholipid scramblase 2)
- PLXDC1 (plexin domain containing 1)
- PLXNA1 (plexin A1)
- PPP1R14B (protein phosphatase 1 regulatory inhibitor subunit 14B)
- PRX (periaxin)
- RFPL2 (ret finger protein like 2)
- RFX1 (regulatory factor X1)
- RNASEH2A (ribonuclease H2 subunit A)
- RPA1 (replication protein A1)
- RREB1 (ras responsive element binding protein 1)
- SERPINB13 (serpin family B member 13)
- SLC29A1 (solute carrier family 29 member 1 (Augustine blood group))
- SLC38A7 (solute carrier family 38 member 7)
- SLC3A2 (solute carrier family 3 member 2)
- SPPL2B (signal peptide peptidase like 2B)
- SSTR3 (somatostatin receptor 3)
- TBC1D1 (TBC1 domain family member 1)
- TCFL5 (transcription factor like 5)
- TGFBR2 (transforming growth factor beta receptor 2)
